Organism: Mus musculus
Source: Enrichr library RNAseq Automatic GEO Signatures Mouse
Set type: genes differentially expressed between conditions of a GEO RNA-seq study

Up-regulated or higher (250):
1600012H06Rik, Abi3, AC152063.15, Acaa1a, Acbd4, Ackr1, Adgrg3, Alas1, Ankrd13d, Ap5z1, Apbb2, Arhgef28, Arl5c, Dok1, Arx, B3galt4, B3gat3, Batf, BC037034, Bicdl1, C4b, Capn1, Casp6, Cc2d1a, Ccdc102a,
Ccdc136, Ccdc160, Ccl27a, Cd27, Cd53, Cd72, Cebpd, Cep85, Chn2, Cited2, Clca3a1, Clcc1, Cldn5, Clec4e, Clnk, Cnnm3, Coro2a, Csnk1e, Ctu1, Cyb561, CYHR1, Dcaf15, Ddx3y, Def6, Diras2,
Dlgap5, Dlk1, Donson, Dph2, Egln1, Eid2, Eif2s3y, Emid1, Emilin2, Epn1, Ercc2, Fam216a, Fancf, Fbxo9, Ffar2, Fgd2, Fgf3, Fkbp5, Flot1, Gfi1, Ggnbp1, Gm10277, Gm1866, GM45233, Gm9845,
Gpatch11, Gpr65, Grk2, Gtpbp6, Gucd1, H2-Ab1, H2-K2, H4c14, Hes6, Homez, Hrh1, Hsd3b7, Hvcn1, Hyls1, Ift70b, Igsf10, Ikzf4, Il10ra, Il12a, Ing4, Irs3, Jmjd4, Kank3, Kcnab3, Kif17,
Klc2, Klhl2, Ldhd, Loxl3, Lrrn3, Man1b1, Mapk11, Matn2, Maz, Med7, Micall2, Mink1, Mmab, Mmp11, Mmp14, Mpnd, Ms4a3, Ms4a6c, Mta1, Mterf1a, Mterf1b, Mtif3, Mtln, Myo5b, Ndrg1,
Nfya, Ngrn, Nmnat1, Npcd, Npdc1, Nudt16, Nupr1, Nxf2, Otos, Padi1, Pagr1a, Paqr5, Patz1, Pcdhb4, Pcsk4, Pdgfrb, Pgs1, Phf2, Pik3ip1, Pim2, Pip4p1, Pkp3, Plac8, Plcd3, Plpp7,
Plppr3, Plscr1, Plscr2, Ppp1r37, Prss8, Prtn3, Qprt, Rab11fip4, Rab21, Rab24, Rab27a, Rab44, Rabep2, Rad52, Ranbp9, Rap2a, Rasal3, Rcvrn, Rhoj, Ring1, Rnpepl1, RP23-478B10.1, Rpain, Rpp38, Rrp7a,
Rundc3a, S1pr3, Samsn1, Saysd1, Sdsl, Selp, Serpina3g, Serpind1, Sft2d3, Sirt4, Sirt7, Slc27a4, Slc9d1, Slco3a1, Slx1b, Smpd5, Soat2, Sox13, Sparc, Spata2l, Spns3, Ssbp1, St8sia6, Sult1a1, Syde1,
Tacstd2, Tada2b, Tagap1, Tbc1d10c, Tead2, Tedc2, Tefm, Tgfbi, Tha1, Thap7, Tjp3, Tlr12, Tmem177, Tmem215, Tmem240, Tmsb15l, Tnfsf13, Tpbgl, Trim11, Trim14, Trim47, Tslp, Tspyl2, Ttyh3, Upk1b,
Vash1, Vldlr, Vma12, Vmp1, Vwa1, Wfdc17, Wrap73, Yars2, Zbtb49, Zc3h3, Zfp1, Zfp101, Zfp54, Zfp58, Zfp677, Zfp747l1, Zfp777, Zfp87, Zfp963, Zfp995, Zfpm1, Zfyve21, Zg16, Znrf1, Zscan2

Down-regulated or lower (250):
3110001I22RIK Ablim3 Actb Actg1 Adam32 Adhfe1 Ago3 Ankrd50 Anxa6 Apba1 Aph1a Arap2 Arhgap35 Arid1a Arl5b Armh4 Arrdc3 Atp1a1 Atp1b1 Atp2b4 Bcl9 Bend3 Bmpr2 Bpnt2 C3ar1
Cap2 Casp3 Ccnd1 Ccnd2 Ccnt1 Cd24a Cd276 Cd3d Cd4 Cd83 Cd86 Cd93 Cdc42bpb Celsr2 Chrm3 Cldn23 Coro2b Cotl1 Cpt1b Cpxm1 CR974586.6 Ctla4 Cx3cl1 Cyp7b1 Dcstamp
Ddx21 Ddx3x Dhx9 Dlc1 Dnajb13 Dph6 Dusp4 Dusp6 Ebi3 Ecscr Eif2s3x Eif4b Elf1 Elovl4 Epc1 Epha1 Erdr1x Erg Erf Etv3 Etv5 Eva1a Fam107b Fam149a Fam169b
Fam171b Fbln1 Fcna Fhl1 Flrt3 Fmr1 Garem1 Gatad2b Gbp10 Gem Gm10309 Gm10705 GM10721 GM10849 Gm15501 GM15662 Gm17068 Gm17137 Gm21981 Gm29216 Gpr165 Grap Grb14 Hcfc1 Hexim1
Hipk1 Hk2 Hmox1 Hnrnph1 Hsd17b11 Hsd17b7 Hspa1a Igf1 Il1rapl2 Ipo7 Itga3 Jmjd1c Jmy Kank1 Kat7 Kcnh4 Kcnk6 Kctd12 Kctd15 Kif5c Klhl28 Kpna1 Kpna3 Larp4 Lars2
Ldb2 LHFP Lin7c Lonrf2 Lrig1 Lrrc32 Luzp2 Maml1 Manea Map3k2 Mapk6 Mast4 Mdn1 Mef2c Mef2d Mid1 Mier1 Mki67 Mmd Mmp16 Mob3b mt-Co1 mt-Co3 mt-Cytb Mtrnr2l7
Mtss1 Myh14 Myom1 Nat8f3 Ncam2 Neurl3 Nexn Nipal2 Nlrp10 Nqo1 Nrk Pakap Pag1 Pcdh7 Pcdhac2 Pde4b Pdgfb Pdpk1 Pgr Phc3 Pigt Pik3r1 Plagl1 Plekhs1 Plk2
Plp2 Pmaip1 Ppp1r15b Ppp3r1 Prelid3a Prpf8 Prps1l1 Prrc2c Ptbp3 Ptpn13 Ptpn4 Rab11b-ps2 Rarb Rasl11a Rbm33 Rev3l Rgp1 Rlim Rora Rpl30-ps10 Rps13-ps2 Rps6kc1 Rpsa-ps10 Runx1t1 S100a8
Shisa9 Shroom2 Sik1 Skint3 Slc13a2 Slc16a2 Slc16a5 Slc43a2 Slc6a6 Slc7a1 Slc7a2 Smcr8 Sox8 Sppl2a Spry4 Spty2d1 Srp72 Stk17b Suco Syncrip Tab2 Tbc1d16 Tbc1d9 Tcf20 Tcim Tet3
Tfrc Tgfb3 Tmem242 Tmod1 Tmtc2 Tnfaip3 Tnfrsf25 Tnip3 Tob2 Trpc6 Trpm5 Tsc22d1 Tsc22d2 Ttc39b U2af2 Usp53 Vcam1 Vwf Yy2 Zbed6 Zc3h12c Zc3h4 Zfp462 Zyg11b

Gene list: Pro-Inflammatory Cytokine Rheumatoid Arthritis GSE129511 1
Study: GSE129511
